# BC-56-BB82_10uM

Organism: Homo sapiens
Source: Harmonizome dataset NIBR DRUG-seq U2OS MoA Box Gene Expression Profiles
Set type: drug perturbation
Association: gene-drug perturbation associations by differential expression of gene following drug perturbation
Measurement: gene expression by RNA-seq

Dose=10uM, N-(5-(1-(2,6-dichlorophenyl)-3-(difluoromethyl)-1H-pyrazol-5-yl)thiazol-2-yl)isobutyramide, LIM kinase-1 inhibitor;LIM kinase-2 inhibitor targeting LIMK1, LIMK2 (Novartis, 56965901)

Increased expression (54):
HDAC5, HSPB1, LSM7, RPL28, APOBEC3B, TNNI3, TMEM258, RPL18A, ATP6V0B, CRYAB, IFITM3, RPS5, RHOG, PHPT1, COX8A, RPS19, RPS15, PTP4A3, SNRPD2, RPL15, C19orf33, MYL2, SSR4, GUK1, UBA52,
BLOC1S1, SERF2, RPL23, FAU, COX6B1, NDUFA3, RPS9, ARPC1B, COPE, ID1, RPL36, RPS28, NDUFA11, C12orf57, RPS11, RPL35, MVP, C1orf198, PGP, KISS1, NDUFB4, RPL18, RPS10, ETFB, COX7C,
MYL6, MIEN1, GPX4, ZNHIT1

Decreased expression (80):
- TAGLN (transgelin)
- COTL1 (coactosin like F-actin binding protein 1)
- TUBB6 (tubulin beta 6 class V)
- CA12 (carbonic anhydrase 12)
- MCM3 (minichromosome maintenance complex component 3)
- GGCT (gamma-glutamylcyclotransferase)
- BZW2 (basic leucine zipper and W2 domains 2)
- HNRNPA2B1 (heterogeneous nuclear ribonucleoprotein A2/B1)
- DNAJC5 (DnaJ heat shock protein family (Hsp40) member C5)
- ODF2 (outer dense fiber of sperm tails 2)
- RUVBL1 (RuvB like AAA ATPase 1)
- APPL2 (adaptor protein, phosphotyrosine interacting with PH domain and leucine zipper 2)
- PI4KA (phosphatidylinositol 4-kinase alpha)
- ACTG1 (actin gamma 1)
- INTS7 (integrator complex subunit 7)
- KLHL18 (kelch like family member 18)
- CALB2 (calbindin 2)
- EHMT1 (euchromatic histone lysine methyltransferase 1)
- NSG1 (neuronal vesicle trafficking associated 1)
- SSRP1 (structure specific recognition protein 1)
- SEC14L3 (SEC14 like lipid binding 3)
- PHF20 (PHD finger protein 20)
- PSMF1 (proteasome inhibitor subunit 1)
- TRAF3 (TNF receptor associated factor 3)
- WDR55 (WD repeat domain 55)
- RIC8A (RIC8 guanine nucleotide exchange factor A)
- SLC25A15 (solute carrier family 25 member 15)
- HPCAL1 (hippocalcin like 1)
- EIF3I (eukaryotic translation initiation factor 3 subunit I)
- LRRC37B (leucine rich repeat containing 37B)
- KDM1A (lysine demethylase 1A)
- PSD4 (pleckstrin and Sec7 domain containing 4)
- SRMS (src-related kinase lacking C-terminal regulatory tyrosine and N-terminal myristylation sites)
- SLPI (secretory leukocyte peptidase inhibitor)
- RTL8C (retrotransposon Gag like 8C)
- PPP3CB (protein phosphatase 3 catalytic subunit beta)
- JUN (Jun proto-oncogene, AP-1 transcription factor subunit)
- EBNA1BP2 (EBNA1 binding protein 2)
- MAP1B (microtubule associated protein 1B)
- TUFT1 (tuftelin 1)
- POTEF (POTE ankyrin domain family member F)
- IDH1 (isocitrate dehydrogenase (NADP(+)) 1)
- DDX24 (DEAD-box helicase 24)
- TRIM39 (tripartite motif containing 39)
- RGMA (repulsive guidance molecule BMP co-receptor a)
- MTHFD2 (methylenetetrahydrofolate dehydrogenase (NADP+ dependent) 2, methenyltetrahydrofolate cyclohydrolase)
- SPIDR (scaffold protein involved in DNA repair)
- C17orf67 (chromosome 17 open reading frame 67)
- FJX1 (four-jointed box kinase 1)
- CNDP2 (carnosine dipeptidase 2)
- SUMO2 (small ubiquitin like modifier 2)
- COL1A1 (collagen type I alpha 1 chain)
- SRSF7 (serine and arginine rich splicing factor 7)
- KXD1 (KxDL motif containing 1)
- CTNNAL1 (catenin alpha like 1)
- ELOA (elongin A)
- ADPGK (ADP dependent glucokinase)
- MTCH1 (mitochondrial carrier 1)
- IGSF3 (immunoglobulin superfamily member 3)
- RTN4R (reticulon 4 receptor)
- WDR1 (WD repeat domain 1)
- HNRNPAB (heterogeneous nuclear ribonucleoprotein A/B)
- LENG8 (leukocyte receptor cluster member 8)
- PLAT (plasminogen activator, tissue type)
- EPDR1 (ependymin related 1)
- ARPC1A (actin related protein 2/3 complex subunit 1A)
- PMAIP1 (phorbol-12-myristate-13-acetate-induced protein 1)
- TACR1 (tachykinin receptor 1)
- TMCO1 (transmembrane and coiled-coil domains 1)
- ACO1 (aconitase 1)
- PDE2A (phosphodiesterase 2A)
- CBX1 (chromobox 1)
- KLHL23 (kelch like family member 23)
- LSM10 (LSM10, U7 small nuclear RNA associated)
- NFX1 (nuclear transcription factor, X-box binding 1)
- CSTF2T (cleavage stimulation factor subunit 2 tau variant)
- SMN2 (survival of motor neuron 2, centromeric)
- ELAVL1 (ELAV like RNA binding protein 1)
- ADGRG1 (adhesion G protein-coupled receptor G1)
- COMMD2 (COMM domain containing 2)

Link: https://pubchem.ncbi.nlm.nih.gov/compound/56965901
